# 0316684-0000

Organism: Homo sapiens
Source: DSigDB
Evidence: expression signature from Connectivity Map microarrays

Down in MCF7 cells (28):
RALB MCM4 TAF9B GNS TMED2 WDR1 VAMP3 CALHM2 CDV3 ARFIP1 RAB5A STIP1 EIF5A SPRED2 OSMR CCNE2 DHX9 GDF15 DUSP4 ERLIN1 CDH1 YWHAZ EGR3 PICALM ENO1
RASGRP1 HSPA4 AREG

Up in MCF7 cells (1):
- APP (amyloid beta precursor protein)

Down in PC3 cells (9):
- AP1S1 (adaptor related protein complex 1 subunit sigma 1)
- PPP3R1 (protein phosphatase 3 regulatory subunit B, alpha)
- PIP5K1A (phosphatidylinositol-4-phosphate 5-kinase type 1 alpha)
- CTSZ (cathepsin Z)
- KIFC1 (kinesin family member C1)
- APH1A (aph-1A gamma-secretase subunit)
- CSTF2T (cleavage stimulation factor subunit 2 tau variant)
- HIRA (histone cell cycle regulator)
- RCC1 (regulator of chromosome condensation 1)

Up in PC3 cells (1):
- FABP4 (fatty acid binding protein 4)
